Set: Fingolimod (hydrochloride)_SNU-1
Species: Homo sapiens
Database: Harmonizome dataset Tahoe Therapeutics Tahoe 100M Perturbation Atlas
Description: Fingolimod (hydrochloride) perturbation in SNU-1 cell line (Tahoe Therapeutics)
Set type: drug perturbation
Association: gene-drug perturbation associations by differential expression of gene following drug perturbation
Measurement: gene expression by RNA-seq

Increased expression (100):
PDE4B ZEB1 CPED1 RPS2 NPM1 B3GALT1 HSPA8 INTS6 ANXA1 INPP4B CAMTA1 NCOR1 NAMPT SOX6 GLI3 SDK1 EIF4A2 BMP10 ASCC3 MYO5C RBM39 RBFOX2 WNK1 DYRK1A SSBP2
EEF1A1 GBE1 BACH2 CDK13 RPS18 CTBP2 PPP6R3 DENND1A SPTAN1 CAMKMT NAV2 SLC5A3 AEBP2 ARHGEF10 NIPBL UBQLN1 AP2B1 KMT2E ALDH1A2 PPP2R2A HSPA5 AGAP1 PHF3 H1-4 FER1L6
ELOVL5 NUFIP2 RAPGEF6 ZSWIM6 HERPUD1 KDM3A CLIP2 TNRC6B CUL3 YWHAE CKAP5 BNIP3L SENP6 MAX BMP2K ROBO1 KDM4C PDGFC DNAJB11 DIPK2A UBAP2 IPO7 MYOF ABTB2 TRA2A
KDM4B SH3TC2 HDAC9 ARID1B MSH4 PNISR DIAPH3 SETD2 GLI2 EPS8 EZH2 CPNE1 HUWE1 CORO1C RLF DENND5B PDE10A SQSTM1 LCORL SUPT3H CDC73 GALNT5 MACF1 ZNF217 SMAD3

Decreased expression (100):
- GAPDH (glyceraldehyde-3-phosphate dehydrogenase)
- PKM (pyruvate kinase M1/2)
- TXNRD1 (thioredoxin reductase 1)
- RPL35A (ribosomal protein L35a)
- CITED2 (Cbp/p300 interacting transactivator with ED-rich tail 2)
- VCL (vinculin)
- PABPC1 (poly(A) binding protein cytoplasmic 1)
- FLNB (filamin B)
- POTEF (POTE ankyrin domain family member F)
- S100A4 (S100 calcium binding protein A4)
- ACTG1 (actin gamma 1)
- CCND1 (cyclin D1)
- EEF2 (eukaryotic translation elongation factor 2)
- NFAT5 (nuclear factor of activated T cells 5)
- RTN4 (reticulon 4)
- PTMA (prothymosin alpha)
- HSPD1 (heat shock protein family D (Hsp60) member 1)
- ARL4C (ARF like GTPase 4C)
- SHC1 (SHC adaptor protein 1)
- PFN1 (profilin 1)
- S100A6 (S100 calcium binding protein A6)
- STAT1 (signal transducer and activator of transcription 1)
- PRDX2 (peroxiredoxin 2)
- RPS8 (ribosomal protein S8)
- RPS6 (ribosomal protein S6)
- HSPB1 (heat shock protein family B (small) member 1)
- ZBTB20 (zinc finger and BTB domain containing 20)
- RPLP0 (ribosomal protein lateral stalk subunit P0)
- EIF2AK2 (eukaryotic translation initiation factor 2 alpha kinase 2)
- TJP1 (tight junction protein 1)
- RPLP1 (ribosomal protein lateral stalk subunit P1)
- TMSB10 (thymosin beta 10)
- TPT1 (tumor protein, translationally-controlled 1)
- IGF2 (insulin like growth factor 2)
- ENO2 (enolase 2)
- SMC3 (structural maintenance of chromosomes 3)
- EBNA1BP2 (EBNA1 binding protein 2)
- LDHA (lactate dehydrogenase A)
- RHOA (ras homolog family member A)
- ERO1A (endoplasmic reticulum oxidoreductase 1 alpha)
- IMMP2L (inner mitochondrial membrane peptidase subunit 2)
- TPM4 (tropomyosin 4)
- RPS14 (ribosomal protein S14)
- RPS23 (ribosomal protein S23)
- RPLP2 (ribosomal protein lateral stalk subunit P2)
- HMGA1 (high mobility group AT-hook 1)
- RPS19 (ribosomal protein S19)
- SLC38A2 (solute carrier family 38 member 2)
- ENO1 (enolase 1)
- SMIM44 (small integral membrane protein 44)
- RPL34 (ribosomal protein L34)
- CD47 (CD47 molecule)
- MYL12B (myosin light chain 12B)
- KHDRBS1 (KH RNA binding domain containing, signal transduction associated 1)
- LOC112694756 (uncharaterized LOC112694756)
- EGFR (epidermal growth factor receptor)
- KPNB1 (karyopherin subunit beta 1)
- PTMS (parathymosin)
- HEG1 (heart development protein with EGF like domains 1)
- RPL37A (ribosomal protein L37a)
- GNAS (GNAS complex locus)
- OSMR (oncostatin M receptor)
- GCLM (glutamate-cysteine ligase modifier subunit)
- EXOC6B (exocyst complex component 6B)
- RPS21 (ribosomal protein S21)
- CBX3 (chromobox 3)
- S100A10 (S100 calcium binding protein A10)
- RPL27A (ribosomal protein L27a)
- LOC102724023 (glutamine amidotransferase class 1 domain containing 3B)
- DEK (DEK proto-oncogene)
- SCAF11 (SR-related CTD associated factor 11)
- B2M (beta-2-microglobulin)
- NUCKS1 (nuclear casein kinase and cyclin dependent kinase substrate 1)
- MINDY2 (MINDY lysine 48 deubiquitinase 2)
- RBM25 (RNA binding motif protein 25)
- LUC7L2 (LUC7 like 2, pre-mRNA splicing factor)
- PNPT1 (polyribonucleotide nucleotidyltransferase 1)
- RPL9 (ribosomal protein L9)
- SERPINB1 (serpin family B member 1)
- RPL31 (ribosomal protein L31)
- GALNT10 (polypeptide N-acetylgalactosaminyltransferase 10)
- RPL8 (ribosomal protein L8)
- SEPTIN11 (septin 11)
- RPL19 (ribosomal protein L19)
- BCAS3 (BCAS3 microtubule associated cell migration factor)
- ATP5F1B (ATP synthase F1 subunit beta)
- PPDPF (pancreatic progenitor cell differentiation and proliferation factor)
- TPI1 (triosephosphate isomerase 1)
- PARP14 (poly(ADP-ribose) polymerase family member 14)
- P4HB (prolyl 4-hydroxylase subunit beta)
- ROCK1 (Rho associated coiled-coil containing protein kinase 1)
- RPS24 (ribosomal protein S24)
- CCNL1 (cyclin L1)
- RPL36A (ribosomal protein L36a)
- IFIT2 (interferon induced protein with tetratricopeptide repeats 2)
- HLA-B (major histocompatibility complex, class I, B)
- SRRM2 (serine/arginine repetitive matrix 2)
- TOP2A (DNA topoisomerase II alpha)
- ADAM10 (ADAM metallopeptidase domain 10)
- HSP90AA1 (heat shock protein 90 alpha family class A member 1)
